Organism: Homo sapiens
Source: Enrichr library Proteomics Drug Atlas 2023
Set type: proteins whose abundance changes after treatment with a compound
Resource: https://www.nature.com/articles/s41587-022-01539-0

Up-regulated or higher (148):
- YIPF1 (Yip1 domain family member 1)
- KLHDC8B (kelch domain containing 8B)
- BCAM (basal cell adhesion molecule (Lutheran blood group))
- LAMA5 (laminin subunit alpha 5)
- CRYBG2 (crystallin beta-gamma domain containing 2)
- BMP1 (bone morphogenetic protein 1)
- GPRC5C (G protein-coupled receptor class C group 5 member C)
- FAM171A2 (family with sequence similarity 171 member A2)
- PLD1 (phospholipase D1)
- NIPSNAP3A (nipsnap homolog 3A)
- PLEKHB1 (pleckstrin homology domain containing B1)
- EPS8L1 (EPS8 signaling adaptor L1)
- NPTXR (neuronal pentraxin receptor)
- ABHD2 (abhydrolase domain containing 2, acylglycerol lipase)
- CERCAM (cerebral endothelial cell adhesion molecule)
- FTL (ferritin light chain)
- MISP3 (MISP family member 3)
- NR3C1 (nuclear receptor subfamily 3 group C member 1)
- ELMO3 (engulfment and cell motility 3)
- HID1 (HID1 domain containing)
- ELF1 (E74 like ETS transcription factor 1)
- MAP2 (microtubule associated protein 2)
- CLU (clusterin)
- PPL (periplakin)
- NUDT18 (nudix hydrolase 18)
- TP53I3 (tumor protein p53 inducible protein 3)
- PLA2G6 (phospholipase A2 group VI)
- TTYH3 (tweety family member 3)
- VASN (vasorin)
- SEMA3C (semaphorin 3C)
- FTH1 (ferritin heavy chain 1)
- MYH6 (myosin heavy chain 6)
- ABHD4 (abhydrolase domain containing 4, N-acyl phospholipase B)
- ARVCF (ARVCF delta catenin family member)
- PLCD1 (phospholipase C delta 1)
- MYH3 (myosin heavy chain 3)
- ABCC2 (ATP binding cassette subfamily C member 2)
- VWA5A (von Willebrand factor A domain containing 5A)
- MVP (major vault protein)
- ALDH6A1 (aldehyde dehydrogenase 6 family member A1)
- TSC22D4 (TSC22 domain family member 4)
- PARP9 (poly(ADP-ribose) polymerase family member 9)
- TLL2 (tolloid like 2)
- MAN1A1 (mannosidase alpha class 1A member 1)
- IFIT1 (interferon induced protein with tetratricopeptide repeats 1)
- SNCA (synuclein alpha)
- ACTN2 (actinin alpha 2)
- TMC4 (transmembrane channel like 4)
- DNAJB2 (DnaJ heat shock protein family (Hsp40) member B2)
- DUSP22 (dual specificity phosphatase 22)
- ADCK1 (aarF domain containing kinase 1)
- ARSD (arylsulfatase D)
- PGM2L1 (phosphoglucomutase 2 like 1)
- NHSL3 (NHS like 3)
- FN1 (fibronectin 1)
- VWA5B2 (von Willebrand factor A domain containing 5B2)
- SAMD9 (sterile alpha motif domain containing 9)
- RBM47 (RNA binding motif protein 47)
- CCDC102A (coiled-coil domain containing 102A)
- PDE5A (phosphodiesterase 5A)
- ALDH3B1 (aldehyde dehydrogenase 3 family member B1)
- PDCD4 (programmed cell death 4)
- SEPSECS (Sep (O-phosphoserine) tRNA:Sec (selenocysteine) tRNA synthase)
- GSDME (gasdermin E)
- GRN (granulin precursor)
- EHD2 (EH domain containing 2)
- RBL2 (RB transcriptional corepressor like 2)
- NEU1 (neuraminidase 1)
- AASS (aminoadipate-semialdehyde synthase)
- HMOX1 (heme oxygenase 1)
- DES (desmin)
- NR4A2 (nuclear receptor subfamily 4 group A member 2)
- DHRS1 (dehydrogenase/reductase 1)
- OPTN (optineurin)
- SRD5A3 (steroid 5 alpha-reductase 3)
- AHNAK2 (AHNAK nucleoprotein 2)
- CRABP2 (cellular retinoic acid binding protein 2)
- ASAP3 (ArfGAP with SH3 domain, ankyrin repeat and PH domain 3)
- CRAT (carnitine O-acetyltransferase)
- IGFBP6 (insulin like growth factor binding protein 6)
- MYL3 (myosin light chain 3)
- CRIP2 (cysteine rich protein 2)
- PITPNM1 (phosphatidylinositol transfer protein membrane associated 1)
- FBXO2 (F-box protein 2)
- TRPM4 (transient receptor potential cation channel subfamily M member 4)
- DPP4 (dipeptidyl peptidase 4)
- ARID5B (AT-rich interaction domain 5B)
- TMT1A (thiol methyltransferase 1A)
- FBXL8 (F-box and leucine rich repeat protein 8)
- ABTB1 (ankyrin repeat and BTB domain containing 1)
- PRSS23 (serine protease 23)
- ALS2CL (ALS2 C-terminal like)
- PLD3 (phospholipase D family member 3)
- NOTCH3 (notch receptor 3)
- CDA (cytidine deaminase)
- LAMB2 (laminin subunit beta 2)
- DTX3L (deltex E3 ubiquitin ligase 3L)
- CAPN5 (calpain 5)
- MSLN (mesothelin)
- ABAT (4-aminobutyrate aminotransferase)
- CGN (cingulin)
- DENND5A (DENN domain containing 5A)
- ELF3 (E74 like ETS transcription factor 3)
- ABHD3 (abhydrolase domain containing 3, phospholipase)
- PSMB10 (proteasome 20S subunit beta 10)
- ACSF2 (acyl-CoA synthetase family member 2)
- CPA4 (carboxypeptidase A4)
- PCDH1 (protocadherin 1)
- SLC67A1 (solute carrier family 67 member 1)
- PBXIP1 (PBX homeobox interacting protein 1)
- CRYM (crystallin mu)
- KANK2 (KN motif and ankyrin repeat domains 2)
- TM7SF2 (transmembrane 7 superfamily member 2)
- MTHFR (methylenetetrahydrofolate reductase)
- CDKN1B (cyclin dependent kinase inhibitor 1B)
- SULT1A3 (sulfotransferase family 1A member 3)
- MMP14 (matrix metallopeptidase 14)
- PACSIN1 (protein kinase C and casein kinase substrate in neurons 1)
- SYBU (syntabulin)
- BDH2 (3-hydroxybutyrate dehydrogenase 2)
- ARL14EPL (ARF like GTPase 14 effector protein like)
- APOBEC3F (apolipoprotein B mRNA editing enzyme catalytic subunit 3F)
- MYH7B (myosin heavy chain 7B)
- TACSTD2 (tumor associated calcium signal transducer 2)
- UNC13D (unc-13 homolog D)
- TANGO2 (transport and golgi organization 2 homolog)
- ARG2 (arginase 2)
- TJP3 (tight junction protein 3)
- MYH2 (myosin heavy chain 2)
- OASL (2'-5'-oligoadenylate synthetase like)
- TSPAN15 (tetraspanin 15)
- PITPNM2 (phosphatidylinositol transfer protein membrane associated 2)
- CDK18 (cyclin dependent kinase 18)
- CLSTN3 (calsyntenin 3)
- STAT2 (signal transducer and activator of transcription 2)
- PGK2 (phosphoglycerate kinase 2)
- MAP3K11 (mitogen-activated protein kinase kinase kinase 11)
- SLC44A2 (solute carrier family 44 member 2 (CTL2 blood group))
- STARD10 (StAR related lipid transfer domain containing 10)
- SYNPO (synaptopodin)
- CASTOR2 (cytosolic arginine sensor for mTORC1 subunit 2)
- RAB11FIP4 (RAB11 family interacting protein 4)
- MYH7 (myosin heavy chain 7)
- DDAH2 (DDAH family member 2, ADMA-independent)
- SLFN5 (schlafen family member 5)
- PNPLA2 (patatin like domain 2, triacylglycerol lipase)
- MYH4 (myosin heavy chain 4)
- L1CAM (L1 cell adhesion molecule)

Down-regulated or lower (148):
- STIL (STIL centriolar assembly protein)
- BRCA1 (BRCA1 DNA repair associated)
- TACC3 (transforming acidic coiled-coil containing protein 3)
- MIS18BP1 (MIS18 binding protein 1)
- BUB1 (BUB1 mitotic checkpoint serine/threonine kinase)
- BUB1B (BUB1 mitotic checkpoint serine/threonine kinase B)
- NET1 (neuroepithelial cell transforming 1)
- TOX2 (TOX high mobility group box family member 2)
- BARD1 (BRCA1 associated RING domain 1)
- ARHGAP19 (Rho GTPase activating protein 19)
- ESPL1 (extra spindle pole bodies like 1, separase)
- SKA3 (spindle and kinetochore associated complex subunit 3)
- KNL1 (kinetochore scaffold 1)
- UHRF1 (ubiquitin like with PHD and ring finger domains 1)
- TGFB1I1 (transforming growth factor beta 1 induced transcript 1)
- HJURP (Holliday junction recognition protein)
- CDC7 (cell division cycle 7)
- CDCA2 (cell division cycle associated 2)
- RESF1 (retroelement silencing factor 1)
- DIAPH3 (diaphanous related formin 3)
- CLSPN (claspin)
- TIAM1 (TIAM Rac1 associated GEF 1)
- ASPM (assembly factor for spindle microtubules)
- CPAP (centrosome assembly and centriole elongation protein)
- HERPUD1 (homocysteine inducible ER protein with ubiquitin like domain 1)
- EPHA2 (EPH receptor A2)
- RAD51 (RAD51 recombinase)
- CDCA7 (cell division cycle associated 7)
- SASS6 (SAS-6 centriolar assembly protein)
- DTL (denticleless E3 ubiquitin protein ligase adapter)
- KIFC1 (kinesin family member C1)
- WEE1 (WEE1 G2 checkpoint kinase)
- FOSL1 (FOS like 1, AP-1 transcription factor subunit)
- SPAG5 (sperm associated antigen 5)
- KIF18B (kinesin family member 18B)
- PRR11 (proline rich 11)
- TNFRSF12A (TNF receptor superfamily member 12A)
- JAG1 (jagged canonical Notch ligand 1)
- CCNE2 (cyclin E2)
- TK1 (thymidine kinase 1)
- MIS18A (MIS18 kinetochore protein A)
- DBF4 (DBF4-CDC7 kinase regulatory subunit)
- DONSON (DNA replication fork stabilization factor DONSON)
- SPDL1 (spindle apparatus coiled-coil protein 1)
- MLPH (melanophilin)
- CCND1 (cyclin D1)
- ANLN (anillin, actin binding protein)
- AURKA (aurora kinase A)
- MCM10 (minichromosome maintenance 10 replication initiation factor)
- CCNB2 (cyclin B2)
- MELK (maternal embryonic leucine zipper kinase)
- TTK (TTK protein kinase)
- FBXO31 (F-box protein 31)
- GDF15 (growth differentiation factor 15)
- DLGAP5 (DLG associated protein 5)
- SUV39H1 (SUV39H1 histone lysine methyltransferase)
- UBE2S (ubiquitin conjugating enzyme E2 S)
- NEIL3 (nei like DNA glycosylase 3)
- SMTN (smoothelin)
- TOP2A (DNA topoisomerase II alpha)
- HELLS (helicase, lymphoid specific)
- CHEK1 (checkpoint kinase 1)
- SPRY4 (sprouty RTK signaling antagonist 4)
- AURKB (aurora kinase B)
- KCNN4 (potassium calcium-activated channel subfamily N member 4)
- PTTG1 (PTTG1 regulator of sister chromatid separation, securin)
- CCNF (cyclin F)
- WDR76 (WD repeat domain 76)
- AZIN1 (antizyme inhibitor 1)
- RGS3 (regulator of G protein signaling 3)
- RACGAP1 (Rac GTPase activating protein 1)
- PLK1 (polo like kinase 1)
- CDC6 (cell division cycle 6)
- SKA1 (spindle and kinetochore associated complex subunit 1)
- NDC80 (NDC80 kinetochore complex component)
- RUNX1 (RUNX family transcription factor 1)
- CDKN3 (cyclin dependent kinase inhibitor 3)
- TNS4 (tensin 4)
- CEP55 (centrosomal protein 55)
- CKAP2 (cytoskeleton associated protein 2)
- ARHGAP11A (Rho GTPase activating protein 11A)
- BIRC5 (baculoviral IAP repeat containing 5)
- ZNF724 (zinc finger protein 724)
- DUSP4 (dual specificity phosphatase 4)
- ADAM19 (ADAM metallopeptidase domain 19)
- CKAP2L (cytoskeleton associated protein 2L)
- GTSE1 (G2 and S-phase expressed 1)
- CENPF (centromere protein F)
- AMD1 (adenosylmethionine decarboxylase 1)
- GMNN (geminin DNA replication inhibitor)
- PKMYT1 (protein kinase, membrane associated tyrosine/threonine 1)
- TYMS (thymidylate synthetase)
- CENPE (centromere protein E)
- DUSP6 (dual specificity phosphatase 6)
- SLCO4A1 (solute carrier organic anion transporter family member 4A1)
- MAPK1 (mitogen-activated protein kinase 1)
- PER2 (period circadian regulator 2)
- KIF2C (kinesin family member 2C)
- SGO1 (shugoshin 1)
- USP37 (ubiquitin specific peptidase 37)
- MAFF (MAF bZIP transcription factor F)
- CDT1 (chromatin licensing and DNA replication factor 1)
- CDC20 (cell division cycle 20)
- SHCBP1 (SHC binding and spindle associated 1)
- EXO1 (exonuclease 1)
- SKA2 (spindle and kinetochore associated complex subunit 2)
- KPNA2 (karyopherin subunit alpha 2)
- KIF11 (kinesin family member 11)
- CDCA3 (cell division cycle associated 3)
- SHB (SH2 domain containing adaptor protein B)
- KIF18A (kinesin family member 18A)
- NUSAP1 (nucleolar and spindle associated protein 1)
- PCLAF (PCNA clamp associated factor)
- DEPDC1 (DEP domain containing 1)
- KIF20A (kinesin family member 20A)
- CCNB1 (cyclin B1)
- KIF22 (kinesin family member 22)
- UBE2T (ubiquitin conjugating enzyme E2 T)
- CDCA5 (cell division cycle associated 5)
- SACK1D (scaffolding CK1 anchoring protein D)
- SLBP (stem-loop histone mRNA binding protein)
- GAS2L3 (growth arrest specific 2 like 3)
- IRAK2 (interleukin 1 receptor associated kinase 2)
- KNSTRN (kinetochore localized astrin (SPAG5) binding protein)
- ECT2 (epithelial cell transforming 2)
- RAD51AP1 (RAD51 associated protein 1)
- UBE2C (ubiquitin conjugating enzyme E2 C)
- G2E3 (G2/M-phase specific E3 ubiquitin protein ligase)
- MTFR2 (mitochondrial fission regulator 2)
- RAD54B (RAD54 homolog B)
- SOX9 (SRY-box transcription factor 9)
- TPX2 (TPX2 microtubule nucleation factor)
- ODC1 (ornithine decarboxylase 1)
- RRM2 (ribonucleotide reductase regulatory subunit M2)
- ESCO2 (establishment of sister chromatid cohesion N-acetyltransferase 2)
- ATAD2 (ATPase family AAA domain containing 2)
- FBXO5 (F-box protein 5)
- LRR1 (leucine rich repeat protein 1)
- KIF20B (kinesin family member 20B)
- KIF23 (kinesin family member 23)
- PSRC1 (proline and serine rich coiled-coil 1)
- ORC6 (origin recognition complex subunit 6)
- PIMREG (PICALM interacting mitotic regulator)
- INCENP (inner centromere protein)
- PRC1 (protein regulator of cytokinesis 1)
- TROAP (trophinin associated protein)
- HMMR (hyaluronan mediated motility receptor)
- CCNA2 (cyclin A2)

Gene list: TCS ERK 11E
